CTSF
Homo sapiens, Harmonizome dataset CM4AI KOLF21J CRISPRi Gene Perturbation Atlas

cathepsin F. Cathepsins are papain family cysteine proteinases that represent a major component of the lysosomal proteolytic system. Cathepsins generally contain a signal sequence, followed by a propeptide and then a catalytically active mature region. The very long (251 amino acid residues) proregion of the cathepsin F precursor contains a C-terminal domain similar to the pro-segment of cathepsin L-like enzymes, a 50-residue flexible linker peptide, and an N-terminal domain predicted to adopt a cystatin-like fold. The cathepsin F proregion is unique within the papain family cysteine proteases in that it contains this additional N-terminal segment predicted to share structural similarities with cysteine protease inhibitors of the cystatin superfamily. This cystatin-like domain contains some of the elements known to be important for inhibitory activity. CTSF encodes a predicted protein of 484 amino acids which contains a 19 residue signal peptide. Cathepsin F contains five potential N-glycosylation sites, and it may be targeted to the endosomal/lysosomal compartment via the mannose 6-phosphate receptor pathway. The cathepsin F gene is ubiquitously expressed, and it maps to chromosome 11q13, close to the gene encoding cathepsin W. [provided by RefSeq, Jul 2008] (NCBI Entrez Gene Database, 8722)

Set type: gene perturbation
Association: gene-gene perturbation associations by differential expression of gene A following perturbation of gene B
Measurement: gene expression by RNA-seq

Increased expression (224):
SLC10A6 PRELP ARHGAP20 SDS OR2AJ1 CREB3L3 GDPD3 IDO2 TLR7 MAPK11 RHOJ MS4A1 USH1G CYP26B1 WFDC13 PRSS22 LY96 SIM1 ANXA8 TFF2 KRT23 OR52A5 CHRND GIP OSR2
GPR55 RRAD DDN RIMBP2 MBLAC1 SIGLECL1 FBXL8 HORMAD1 TMEM176A XCL1 RSPO3 SGCA FOLH1 HES2 SLC22A7 ATP1A1 TRPC5OS PCDHGC4 NAA11 SETSIP LONRF3 SOWAHB KCNE2 RAPSN OTUD6A
UNC45B ADAD2 TRIM77 BTBD16 SLC5A1 LOC124901872 KL SYT15 DLK2 OR13H1 NPIPB8 STARD6 CCR7 PRRT4 OR7D2 SRPK3 CEACAM8 SPMIP1 SMIM45 AKAIN1 TEX46 H1-8 ELOA2 ADGRG7 FMO2
KLRF1 LYLDT1 SLC9A3 LIPK FPR3 NTRK2 XPNPEP2 SIX6 INHBB LURAP1L PDE6C LIPJ ACOT1 PCDHA2 IL4 HOXC4 ULBP1 ULBP2 NR1I3 CD79A WDR38 PCDHA7 SLC6A2 CALHM3 HHLA2
AQP2 BTNL9 DHH HLA-DQA1 CSTA CDC20B NOG CCL27 TP53AIP1 FBXO39 HGFAC OR2T12 LMOD2 DPRX PTGIR ADAM7 SULT2A1 CDH19 PSKH2 GOLGA6C GOLGA6B TRIM50 GOLGA6A ZNF735 ENTPD2
MKRN3 C2CD4B CYP2A6 KRT17 PRR35 FCRLA GREM1 FAIM2 ZPLD1 GPR150 OPTC PF4V1 SYT5 SLC17A3 SLC17A1 MROH2A SLC17A6 SLC36A3 ITGAX CTRB1 CATIP SLC51B KCNC2 DMRT2 DLX6
MC5R SUN5 SLC7A4 PENK ITGA8 CTSF CHRM4 RNF224 PGR GALNT15 ATOH8 BGLAP NAMPT AKAP3 GALNT5 MFSD6L BRINP3 KCTD7 BMPR1A ANTXR2 HDHD2 CXCL12 UQCC1 COL4A2 SRI
PAXBP1 PRKX TXNL1 EFNA5 ATOSB ZBTB26 GATD1 CCDC127 INTS2 SDR42E2 EYA3 CACNA1G FARP1 DLGAP4 HAL C2CD2L DDC BMP1 ITPRID1 SLC45A1 CDH22 C1orf87 TGFBR3 ADORA2A NUP210
ZNF444 NKAIN3 SOST LIPH BOK SLC52A2 TMX1 DTX3 SREK1IP1 INTU SLC68A1 RTL8A KIF5A CLSTN1 FOXO3 CTDSPL KPNA4 MOB1A ERMAP C2CD3 KDM7A NR2E3 BCL2L13 TAB2

Decreased expression (101):
- SEMG1 (semenogelin 1)
- ITIH6 (inter-alpha-trypsin inhibitor heavy chain family member 6)
- CPED1 (cadherin like and PC-esterase domain containing 1)
- H4C1 (H4 clustered histone 1)
- GPER1 (G protein-coupled estrogen receptor 1)
- NPM2 (nucleophosmin/nucleoplasmin 2)
- PRSS21 (serine protease 21)
- RASL10A (RAS like family 10 member A)
- ASB12 (ankyrin repeat and SOCS box containing 12)
- ELL3 (elongation factor for RNA polymerase II 3)
- INHBC (inhibin subunit beta C)
- BMP8B (bone morphogenetic protein 8b)
- ST8SIA4 (ST8 alpha-N-acetyl-neuraminide alpha-2,8-sialyltransferase 4)
- OR10A2 (olfactory receptor family 10 subfamily A member 2)
- MAEL (maelstrom spermatogenic transposon silencer)
- C10orf90 (chromosome 10 open reading frame 90)
- KISS1 (KiSS-1 metastasis suppressor)
- SNAI2 (snail family transcriptional repressor 2)
- C17orf113 (chromosome 17 open reading frame 113)
- LRRN4 (leucine rich repeat neuronal 4)
- C10orf105 (chromosome 10 open reading frame 105)
- NUDT18 (nudix hydrolase 18)
- EFCAB12 (EF-hand calcium binding domain 12)
- VEGFD (vascular endothelial growth factor D)
- PFN4 (profilin family member 4)
- ATP1A4 (ATPase Na+/K+ transporting subunit alpha 4)
- MS4A15 (membrane spanning 4-domains A15)
- FAM131C (family with sequence similarity 131 member C)
- MAGIX (MAGI family member, X-linked)
- SAXO4 (stabilizer of axonemal microtubules 4)
- KCNJ4 (potassium inwardly rectifying channel subfamily J member 4)
- GAB3 (GRB2 associated binding protein 3)
- NTSR1 (neurotensin receptor 1)
- ARMC6 (armadillo repeat containing 6)
- HMGXB4 (HMG-box containing 4)
- GIPC2 (GIPC PDZ domain containing family member 2)
- CCDC14 (coiled-coil domain containing 14)
- STBD1 (starch binding domain 1)
- KLHL14 (kelch like family member 14)
- PSMD7 (proteasome 26S subunit, non-ATPase 7)
- ATP12A (ATPase H+/K+ transporting non-gastric alpha2 subunit)
- ARID2 (AT-rich interaction domain 2)
- DRAP1 (DR1 associated protein 1)
- CFAP410 (cilia and flagella associated protein 410)
- FEM1B (fem-1 homolog B)
- ASNS (asparagine synthetase (glutamine-hydrolyzing))
- MORN3 (MORN repeat containing 3)
- LMAN2 (lectin, mannose binding 2)
- KANSL3 (KAT8 regulatory NSL complex subunit 3)
- ALPL (alkaline phosphatase, biomineralization associated)
- SFRP5 (secreted frizzled related protein 5)
- ADISSP (adipose secreted signaling protein)
- CHAC2 (ChaC glutathione specific gamma-glutamylcyclotransferase 2)
- KSR2 (kinase suppressor of ras 2)
- MAFG (MAF bZIP transcription factor G)
- SOX15 (SRY-box transcription factor 15)
- ZNF718 (zinc finger protein 718)
- KIAA2012 (KIAA2012)
- SPATA31H1 (SPATA31 subfamily H member 1)
- XK (X-linked Kx blood group antigen, Kell and VPS13A binding protein)
- KIF1C-AS1 (KIF1C antisense RNA 1)
- SLC7A11 (solute carrier family 7 member 11)
- TMCC2 (transmembrane and coiled-coil domain family 2)
- WWC3 (WWC family member 3)
- FNDC7 (fibronectin type III domain containing 7)
- DNAH2 (dynein axonemal heavy chain 2)
- HID1 (HID1 domain containing)
- GRIK1 (glutamate ionotropic receptor kainate type subunit 1)
- MAP4K3 (mitogen-activated protein kinase kinase kinase kinase 3)
- GPRC5C (G protein-coupled receptor class C group 5 member C)
- LDLRAD2 (low density lipoprotein receptor class A domain containing 2)
- GLYCTK (glycerate kinase)
- GPRC5D (G protein-coupled receptor class C group 5 member D)
- FN3KRP (fructosamine 3 kinase related protein)
- KDELR3 (KDEL endoplasmic reticulum protein retention receptor 3)
- ZNF2 (zinc finger protein 2)
- TAF13 (TATA-box binding protein associated factor 13)
- C16orf95 (chromosome 16 open reading frame 95)
- RFC1 (replication factor C subunit 1)
- TIE1 (tyrosine kinase with immunoglobulin like and EGF like domains 1)
- FBXO15 (F-box protein 15)
- MYL5 (myosin light chain 5)
- PATJ (PATJ crumbs cell polarity complex component)
- HYCC1 (hyccin PI4KA lipid kinase complex subunit 1)
- INKA2 (inka box actin regulator 2)
- MCUR1 (mitochondrial calcium uniporter regulator 1)
- SETMAR (SET and mariner transposase domain methyltransferase)
- H1-4 (H1.4 linker histone, cluster member)
- FSCN1 (fascin actin-bundling protein 1)
- TRAF2 (TNF receptor associated factor 2)
- GSTK1 (glutathione S-transferase kappa 1)
- EMILIN2 (elastin microfibril interfacer 2)
- METTL25 (methyltransferase like 25)
- TAF9 (TATA-box binding protein associated factor 9)
- NKAIN1 (sodium/potassium transporting ATPase interacting 1)
- NEK6 (NIMA related kinase 6)
- ATP6V0A4 (ATPase H+ transporting V0 subunit a4)
- LY6E (lymphocyte antigen 6 family member E)
- OTUD3 (OTU deubiquitinase 3)
- KIAA1217 (KIAA1217)
- TPM2 (tropomyosin 2)
